Gene set: Ipatasertib_SW 1088
Species: Homo sapiens
Database: Harmonizome dataset Tahoe Therapeutics Tahoe 100M Perturbation Atlas
Description: Ipatasertib perturbation in SW 1088 cell line (Tahoe Therapeutics)
Set type: drug perturbation
Association: gene-drug perturbation associations by differential expression of gene following drug perturbation
Measurement: gene expression by RNA-seq

Increased expression (100):
TGFBI, GAPDH, SPARC, NRXN3, EGFR, B2M, INTS6, PRELID2, BBS9, ZSWIM6, IGFBP3, GSE1, FNIP1, ENO1, GOLGB1, MBD5, ANXA2, EXT1, GLG1, PSD3, NDRG1, RPS8, PRKCA, MBNL1, TTC3,
MYOF, DSCAM, ASPH, EXOC4, TNRC6B, EDIL3, DST, CHD9, MBNL2, N4BP2L2, ZBTB20, PTGES2, TPT1, FBXL7, AKAP9, CDH11, PHC3, MKLN1, AOPEP, RPL37A, LAMB1, ZZZ3, RBFOX2, SMYD3, ASH1L,
CDK13, CTNND1, ARB2A, ANKRD17, PDIA6, UBE4B, IMMP2L, NHS, TNS3, ANKIB1, RPL15, RPS3, FTL, LOXL2, RPS6, SCD, MTDH, DSTN, TBC1D8, IGF2, CD44, GFPT1, CCDC102B, SEC31A, MYO9A,
ACAP2, WWOX, ITGB3BP, ATM, VDAC1, AGAP1, LRRFIP1, FHIT, BPTF, ZCCHC7, PKM, HLA-B, RERE, UBR3, COG5, PHF14, MAML2, RPL9, COG6, IRF2BP2, COL5A1, ZC3HAV1, FTO, ZKSCAN1, GPATCH8

Decreased expression (100):
HSPA5 NAMPT CXCL8 TRIO TMSB10 SDC4 SERPINE1 ATP13A3 IL6 MT2A ERO1A SOD2 LOX FN1 AKAP12 ELL2 HYCC1 FTH1 HILPDA MAP1B ERRFI1 TNIP1 RAB8B GLIS3 HOOK2
MARCKS PDPK1 DCBLD2 POLR2A KLF7 KCTD9 HSP90B1 RBM39 KCNMA1 FRMD6 F3 NFKBIZ FOSL1 ZEB2 TMEM158 CAMTA1 ZFC3H1 INHBA POTEF CYLD SLC16A1 CALU COL1A2 RAI14 GPRC5A
LMAN1 TNFRSF10B SLC2A1 MAP4K5 PALM2AKAP2 ADAM17 EGR1 HIVEP2 NOP58 WTAP HMGB2 ARF4 TFPI2 MSN PNRC1 TAGLN2 KDM5B ROBO1 PIK3C2A ABCA1 ATP2B1 PPP1CB IFRD1 UBA6 UGCG
CDH13 TSC22D2 SOX5 MARCHF6 YWHAB ASCC3 ZFP36L1 MT1X GPCPD1 RTN4 RBPJ MAPK8 RAI1 GARS1 MYH9 INSIG1 TM9SF3 HIBADH PPP4R4 COL6A1 STC1 EPS8 PID1 IKBIP NRG1
